Gene list: PDXK
Species: Homo sapiens
Database: Harmonizome dataset CM4AI KOLF21J CRISPRi Gene Perturbation Atlas
Description: pyridoxal (pyridoxine, vitamin B6) kinase. The protein encoded by this gene phosphorylates vitamin B6, a step required for the conversion of vitamin B6 to pyridoxal-5-phosphate, an important cofactor in intermediary metabolism. The encoded protein is cytoplasmic and probably acts as a homodimer. Alternatively spliced transcript variants have been described, but their biological validity has not been determined. [provided by RefSeq, Jul 2008] (NCBI Entrez Gene Database, 8566)
Set type: gene perturbation
Association: gene-gene perturbation associations by differential expression of gene A following perturbation of gene B
Measurement: gene expression by RNA-seq

Increased expression (207):
HRH1 MORN5 KCTD11 PHYHIPL NNMT CLIC5 SMARCA1 CELF6 MBOAT4 CLDN5 GNLY OR56A4 EPCIP USP26 GJA5 PDCD1LG2 ACOT12 ADAMTSL2 C1orf105 PVALEF BIRC3 TRA2A TRPV5 ABCG5 FIMP1
UTS2B TM2D2 PTGER2 PTGER1 CX3CL1 UPB1 IGFL2 SERPINA12 GNAT1 ROBO4 PLAG1 ADAM29 NPAP1 RASL10A SYCP2L CAMP ADGB ARSF TNFRSF4 GRIA2 EFNA4 PRL LYVE1 SKOR1 ADTRP
CLEC19A MYBPC1 HGD ZNF662 ADAMTS15 SCNN1G FGL2 TRAT1 P2RY6 TAF9B CEACAM5 PAPOLB FOXC1 OR52E6 IMPG1 ABCA8 LTK LTF ST6GALNAC1 MCHR1 CIMIP7 H3C13 H4C14 PPDPFL CCDC198
DNAI7 VEGFD P3R3URF SELE BEST3 WNT9B COL1A1 CYP2F1 PCDHB12 PTPRQ ZNF98 HNF4G ANXA13 GJA3 SIX6 ANXA10 CATSPER1 GDF6 PNPLA1 BLNK NR0B1 CCR8 CFAP45 KLRF1 GZMM
POGLUT1 CD274 S100A5 ALDH3B1 ZSCAN4 SLA2 GAL3ST2 FOXH1 ANKRD53 NUFIP2 MORC1 SMIM22 KRT15 GABRD NPBWR1 PRSS55 DMTN NTSR2 TMIGD3 ITGB3 GOLGA8Q IL36R HUS1B MUCL1 CPA2
GOLGA6D EMX2 KLHL41 VPS25 CLEC18C NRK TEX12 SPATA31A1 HSD17B13 LCNL1 FTCDNL1 MORN1 ANKRD33 FAIM2 ERVV-2 MYL3 OR2B11 HMX3 OVCH1 KCNA5 TM4SF19 IL2RG WNT10B LBX2 MUC22
RNF6 NPIPA3 FCER1G PNOC DDX53 HEPACAM TSPYL6 SYTL4 USP16 SOSTDC1 B4GALNT1 GCSAML SLC38A8 LGALS12 TECRL LY6G6D SNX11 NRGN SLC25A31 FGF17 EBI3 TBXA2R RIT2 SAMD1 BCAS3
RFTN1 AKAP8 CEP72 MAML1 SYTL2 CWF19L1 TMC8 WDR5 IL17RE BBS9 TMEM79 PEX14 NCOA1 CLCN6 POT1 DDX28 AP3B2 NR1H3 COL6A1 SH3BP5 PLAA TGFA STK32B TRIM5 MYG1
TP53I11 GCDH ARL4C HGH1 DCLRE1B RAB34 DOHH

Decreased expression (95):
- PDE1A (phosphodiesterase 1A)
- VSTM2B (V-set and transmembrane domain containing 2B)
- CBR3 (carbonyl reductase 3)
- CFAP44 (cilia and flagella associated protein 44)
- MKRN2 (makorin ring finger protein 2)
- GRHL3 (grainyhead like transcription factor 3)
- RLN1 (relaxin 1)
- CFAP74 (cilia and flagella associated protein 74)
- DNAJC5 (DnaJ heat shock protein family (Hsp40) member C5)
- TMEM229B (transmembrane protein 229B)
- FAM43A (family with sequence similarity 43 member A)
- EPPIN (epididymal peptidase inhibitor)
- DGAT2L6 (diacylglycerol O-acyltransferase 2 like 6)
- GSG1 (germ cell associated 1)
- DCTD (dCMP deaminase)
- NFAM1 (NFAT activating protein with ITAM motif 1)
- FAM90A1 (family with sequence similarity 90 member A1)
- SLC22A13 (solute carrier family 22 member 13)
- RCSD1 (RCSD domain containing 1)
- AIFM3 (AIF family member 3)
- GJB5 (gap junction protein beta 5)
- C10orf67 (chromosome 10 open reading frame 67)
- MYH11 (myosin heavy chain 11)
- CFAP100 (cilia and flagella associated protein 100)
- MYOCOS (myocilin opposite strand)
- HPF1 (histone PARylation factor 1)
- ELFN2 (extracellular leucine rich repeat and fibronectin type III domain containing 2)
- PUS10 (pseudouridine synthase 10)
- TMEM106A (transmembrane protein 106A)
- DUSP9 (dual specificity phosphatase 9)
- MUSTN1 (musculoskeletal, embryonic nuclear protein 1)
- DOK3 (docking protein 3)
- ABCA9 (ATP binding cassette subfamily A member 9)
- PARVG (parvin gamma)
- MROH5 (maestro heat like repeat family member 5 (gene/pseudogene))
- CSF1 (colony stimulating factor 1)
- WHR1 (winged helix repair factor 1)
- MYOT (myotilin)
- MIP (major intrinsic protein of lens fiber)
- ARMC12 (armadillo repeat containing 12)
- GREP1 (glycine rich extracellular protein 1)
- SEZ6L (seizure related 6 homolog like)
- MBOAT7 (membrane bound acylglycerophosphatidylinositol O-acyltransferase MBOAT7)
- FNDC4 (fibronectin type III domain containing 4)
- PLSCR3 (phospholipid scramblase 3)
- SLCO1A2 (solute carrier organic anion transporter family member 1A2)
- NAA25 (N-alpha-acetyltransferase 25, NatB auxiliary subunit)
- F11 (coagulation factor XI)
- ARG1 (arginase 1)
- CDH10 (cadherin 10)
- UBXN2B (UBX domain protein 2B)
- FAT2 (FAT atypical cadherin 2)
- MYLK2 (myosin light chain kinase 2)
- PDXK (pyridoxal kinase)
- SERPINB4 (serpin family B member 4)
- CDC42EP2 (CDC42 effector protein 2)
- PPP1R27 (protein phosphatase 1 regulatory subunit 27)
- PDK1 (pyruvate dehydrogenase kinase 1)
- NAV2 (neuron navigator 2)
- NFE2 (nuclear factor, erythroid 2)
- DCST1 (DC-STAMP domain containing 1)
- TRMT10C (tRNA methyltransferase 10C, mitochondrial RNase P subunit)
- MMP15 (matrix metallopeptidase 15)
- HES2 (hes family bHLH transcription factor 2)
- GYS2 (glycogen synthase 2)
- PTK7 (protein tyrosine kinase 7 (inactive))
- PADI4 (peptidyl arginine deiminase 4)
- IDUA (alpha-L-iduronidase)
- CD79B (CD79b molecule)
- PBX1 (PBX homeobox 1)
- FBXL7 (F-box and leucine rich repeat protein 7)
- COL5A2 (collagen type V alpha 2 chain)
- ZBTB10 (zinc finger and BTB domain containing 10)
- YTHDC1 (YTH N6-methyladenosine RNA binding protein C1)
- UBA3 (ubiquitin like modifier activating enzyme 3)
- VRTN (vertebrae development associated)
- EOGT (EGF domain specific O-linked N-acetylglucosamine transferase)
- ADGRA3 (adhesion G protein-coupled receptor A3)
- THAP2 (THAP domain containing 2)
- TSPAN6 (tetraspanin 6)
- NFIA (nuclear factor I A)
- GTPBP3 (GTP binding protein 3, mitochondrial)
- LYG1 (lysozyme g1)
- FRYL (FRY like transcription coactivator)
- DCTN2 (dynactin subunit 2)
- HAPLN1 (hyaluronan and proteoglycan link protein 1)
- RNF122 (ring finger protein 122)
- ZNF346 (zinc finger protein 346)
- H3-3B (H3.3 histone B)
- CEP20 (centrosomal protein 20)
- WDR59 (WD repeat domain 59)
- NFXL1 (nuclear transcription factor, X-box binding like 1)
- KCNQ1 (potassium voltage-gated channel subfamily Q member 1)
- HS3ST3A1 (heparan sulfate-glucosamine 3-sulfotransferase 3A1)
- ACSBG1 (acyl-CoA synthetase bubblegum family member 1)
